# CPC007 HA1E 24H-ncgc00183412-01-10.0

Organism: Homo sapiens
Source: Enrichr library LINCS L1000 Chem Pert
Set type: genes differentially expressed after treatment with a drug or compound
Resource: https://clue.io/

Up-regulated or higher (47):
- KRT31 (keratin 31)
- ALDH9A1 (aldehyde dehydrogenase 9 family member A1)
- FGFR4 (fibroblast growth factor receptor 4)
- MAPKBP1 (mitogen-activated protein kinase binding protein 1)
- INO80B (INO80 complex subunit B)
- GFPT1 (glutamine--fructose-6-phosphate transaminase 1)
- ANK2 (ankyrin 2)
- AKT3 (AKT serine/threonine kinase 3)
- CAV1 (caveolin 1)
- ODR4 (odr-4 GPCR localization factor homolog)
- HES1 (hes family bHLH transcription factor 1)
- EDA2R (ectodysplasin A2 receptor)
- CCDC85B (coiled-coil domain containing 85B)
- EXO5 (exonuclease 5)
- CACNA1I (calcium voltage-gated channel subunit alpha1 I)
- ARTN (artemin)
- SNCA (synuclein alpha)
- CYP2E1 (cytochrome P450 family 2 subfamily E member 1)
- FXR1 (FMR1 autosomal homolog 1)
- APOE (apolipoprotein E)
- PKLR (pyruvate kinase L/R)
- APBB2 (amyloid beta precursor protein binding family B member 2)
- DICER1 (dicer 1, ribonuclease III)
- ASMT (acetylserotonin O-methyltransferase)
- PPP1R14B (protein phosphatase 1 regulatory inhibitor subunit 14B)
- AKAP13 (A-kinase anchoring protein 13)
- RAB27A (RAB27A, member RAS oncogene family)
- OSBPL7 (oxysterol binding protein like 7)
- ITGA8 (integrin subunit alpha 8)
- ALPG (alkaline phosphatase, germ cell)
- ALMS1 (ALMS1 centrosome and basal body associated protein)
- P4HA2 (prolyl 4-hydroxylase subunit alpha 2)
- ALDH3A2 (aldehyde dehydrogenase 3 family member A2)
- DPM3 (dolichyl-phosphate mannosyltransferase subunit 3, regulatory)
- HNRNPH2 (heterogeneous nuclear ribonucleoprotein H2)
- COL6A3 (collagen type VI alpha 3 chain)
- LDB3 (LIM domain binding 3)
- HCG4B (HLA complex group 4B)
- MYDGF (myeloid derived growth factor)
- C2CD5 (C2 calcium dependent domain containing 5)
- IGF2BP2 (insulin like growth factor 2 mRNA binding protein 2)
- CLEC1B (C-type lectin domain family 1 member B)
- TCP10L3 (t-complex 10 like 3 (pseudogene))
- NSUN6 (NOP2/Sun RNA methyltransferase 6)
- PPP2R5D (protein phosphatase 2 regulatory subunit B'delta)
- CDC5L (cell division cycle 5 like)
- API5 (apoptosis inhibitor 5)

Down-regulated or lower (36):
ASAH1, HIF3A, BICD2, CLTA, TBC1D1, EIF3M, CAD, PNMA2, COL4A3, LRRC14, CAPRIN1, IL27RA, ADAMTS8, CALU, HCRTR2, NR2E3, PTPRF, PHKA1, AP3D1, CEP135, GADD45B, ZNF10, GRN, GTF2H2B, BFSP1,
CD24, USP15, BMAL1, FLJ42627, CR2, F11R, TIMCC, CIZ1, NOX4, APC2, ATP2C2
